Gene set: LJP005 HA1E 24H-pelitinib-3.33
Species: Homo sapiens
Database: Enrichr library LINCS L1000 Chem Pert
Set type: genes differentially expressed after treatment with a drug or compound
Resource: https://clue.io/

Up-regulated or higher (35):
ALDH6A1, APLP2, ASNS, ATF4, BCL6, CBS, CEBPD, CHAC1, COL3A1, CPS1, CYB561, DDIT4, DDX60, GDF15, GSTT1, HMOX1, ID1, IFI44L, IFI6, IFITM1, IFITM2, IFITM3, KYNU, MEGF9, MME,
OAS1, PCK2, PHGDH, PIR, PLS3, PSPH, TFPI, TRIM22, TSPAN4, ZCCHC2

Down-regulated or lower (87):
- HBEGF (heparin binding EGF like growth factor)
- NR4A3 (nuclear receptor subfamily 4 group A member 3)
- MAPK13 (mitogen-activated protein kinase 13)
- GNA15 (G protein subunit alpha 15)
- S100A9 (S100 calcium binding protein A9)
- CXCR4 (C-X-C motif chemokine receptor 4)
- RRAD (RRAD, Ras related glycolysis inhibitor and calcium channel regulator)
- ADAM12 (ADAM metallopeptidase domain 12)
- TPM4 (tropomyosin 4)
- CD53 (CD53 molecule)
- TXNDC9 (thioredoxin domain containing 9)
- PDGFC (platelet derived growth factor C)
- PLAT (plasminogen activator, tissue type)
- FKBP14 (FKBP prolyl isomerase 14)
- TPSB2 (tryptase beta 2)
- MEIS1 (Meis homeobox 1)
- CD24 (CD24 molecule)
- IGHM (immunoglobulin heavy constant mu)
- LYZ (lysozyme)
- GEM (GTP binding protein overexpressed in skeletal muscle)
- VLDLR (very low density lipoprotein receptor)
- AQP3 (aquaporin 3 (Gill blood group))
- LCN2 (lipocalin 2)
- LMCD1 (LIM and cysteine rich domains 1)
- IL32 (interleukin 32)
- INSIG1 (insulin induced gene 1)
- IDI1 (isopentenyl-diphosphate delta isomerase 1)
- RHCG (Rh family C glycoprotein)
- STAR (steroidogenic acute regulatory protein)
- CFLAR (CASP8 and FADD like apoptosis regulator)
- SERPINE2 (serpin family E member 2)
- EEF1A2 (eukaryotic translation elongation factor 1 alpha 2)
- SPON1 (spondin 1)
- S100A7 (S100 calcium binding protein A7)
- P3H2 (prolyl 3-hydroxylase 2)
- IGFBP5 (insulin like growth factor binding protein 5)
- IER3 (immediate early response 3)
- CHST2 (carbohydrate sulfotransferase 2)
- TCF4 (transcription factor 4)
- P4HA2 (prolyl 4-hydroxylase subunit alpha 2)
- ATF3 (activating transcription factor 3)
- OXTR (oxytocin receptor)
- DHCR24 (24-dehydrocholesterol reductase)
- CCR7 (C-C motif chemokine receptor 7)
- CLDN10 (claudin 10)
- ITGA4 (integrin subunit alpha 4)
- SQLE (squalene epoxidase)
- TPSAB1 (tryptase alpha/beta 1)
- WT1 (WT1 transcription factor)
- TGM2 (transglutaminase 2)
- PDLIM3 (PDZ and LIM domain 3)
- HILPDA (hypoxia inducible lipid droplet associated)
- POU2AF1 (POU class 2 homeobox associating factor 1)
- MOK (MOK protein kinase)
- INHBA (inhibin subunit beta A)
- SCD (stearoyl-CoA desaturase)
- CAP2 (cyclase associated actin cytoskeleton regulatory protein 2)
- BNIP3 (BCL2 interacting protein 3)
- MMP7 (matrix metallopeptidase 7)
- MSMO1 (methylsterol monooxygenase 1)
- LRRC17 (leucine rich repeat containing 17)
- TMEM45A (transmembrane protein 45A)
- LDLR (low density lipoprotein receptor)
- HOPX (HOP homeobox)
- CXCL14 (C-X-C motif chemokine ligand 14)
- IGFBP3 (insulin like growth factor binding protein 3)
- DHCR7 (7-dehydrocholesterol reductase)
- SPRR2B (small proline rich protein 2B)
- HMGCS1 (3-hydroxy-3-methylglutaryl-CoA synthase 1)
- CLIC3 (CLIC family member 3)
- SLC24A3 (solute carrier family 24 member 3)
- S100A8 (S100 calcium binding protein A8)
- DUSP5 (dual specificity phosphatase 5)
- GZMA (granzyme A)
- FOSB (FosB proto-oncogene, AP-1 transcription factor subunit)
- STC1 (stanniocalcin 1)
- FAM3C (FAM3 metabolism regulating signaling molecule C)
- PGM1 (phosphoglucomutase 1)
- TNFAIP3 (TNF alpha induced protein 3)
- INAVA (innate immunity activator)
- SC5D (sterol-C5-desaturase)
- PDZK1IP1 (PDZK1 interacting protein 1)
- CASP10 (caspase 10)
- TFRC (transferrin receptor)
- GPNMB (glycoprotein nmb)
- RASGRP1 (RAS guanyl releasing protein 1)
- UCHL1 (ubiquitin C-terminal hydrolase L1)
